# PTPA

Organism: Homo sapiens
Source: CM4AI KOLF21J CRISPRi Gene Perturbation Atlas, Harmonizome

Up-regulated genes (246):
ABCC11 ACMSD ADAM20 AHCYL2 AKT1S1 ALDH1B1 AMDHD1 ANGPTL5 ANKS4B APH1A ARHGDIG ARHGEF10 ASB9 ASGR2 ASPSCR1 ATF4 ATP11C AZIN2 BFSP2 BSN C12orf43 C2orf78 CACNG2 CBLN3 CC2D2B
CCR7 CD27 CD8A CDHR4 CDK5RAP2 CEBPB CETN3 CHKB CIMAP1B CIST1 CLCN1 CLDN9 CMTM2 CNN2 CNTN2 CPSF6 CROCC2 CST1 CTRL CYP4Z1 DES DMBX1 DOC2A DSPP DYNLT5
EBF3 EBLN1 EIF4E3 ELAVL3 ENKD1 EPHA7 EXT1 EZH2 F13A1 F2RL2 FAM133A FAM180A FAM184A FAM90A1 FAN1 FARP1 FASN FAT2 FCRL5 FNIP1 FSIP2 GABRA1 GABRB1 GABRR3 GBX1
GH1 GLYATL1B GNAI1 GNRH2 GOLGA6D GPR107 GRAPL GSTM5 GTSF1 H2AC4 H2BC8 HCLS1 HHATL HSD11B2 HSF5 HTR6 IDH3G IGFL2 IGIP IHO1 IRAG2 IRGM IST1 ITPRID1 KCND3
KCNH3 KIAA1755 KIF12 KLK6 LDB3 LGALS14 LITAFD LIX1 LMNTD1 LMO2 LOC122526780 LOC124903233 LOC124906010 LRIT3 LRRC24 LRRN2 LSM12 LSMEM2 LYG2 MAGEA3 MAP3K10 MATCAP2 MBOAT4 METTL24 MLC1
MRPS18B MYO16 MYO5B NACAD NFS1 NICN1 NKD2 NPIPA7 NPPC NPR3 NRGN NUDT4B NUTM2G NXPE1 OR2T8 OR9H1 OSBPL9 OTOA OVCH1 OVOL1 P2RY13 PABIR3 PAH PATE2 PCDHB12
PCDHGB1 PCDHGB5 PENK PIGL PLET1 PLIN1 PNLDC1 PNMA6F PNMA8C PNOC POP1 POTEI POTEJ POU3F2 PRCC PRKACA PRSS3 PRSS57 PRTN3 PTGER4 PTH1R RAET1E RALBP1 RCE1 RFPL3
RGCC RGL3 RNF216 RPL24 RPL37 RPS11 RPS6KA3 RPS9 SASS6 SCGN SCN2B SCRT1 SCYL2 SEL1L2 SERINC3 SH2D6 SH3PXD2B SHC2 SIRPB1 SLC17A8 SLC22A10 SLC35B1 SLC39A4 SMARCE1 SOWAHD
SPAAR SPACA5 SPDYE11 SPINT4 SRL ST8SIA4 STEAP4 SUN3 SYCP2 SYT15 TAL2 TAMM41 TBC1D3L TCEAL4 TCF7L2 TDRD9 THAP10 TM9SF4 TNFSF18 TOGARAM2 TPPP TRIM72 TSPAN8 TTLL4 TTR
TXLNB UGT1A9 UGT2A1 UPK3B USHBP1 UTS2R VASP VAT1 VSIG10L2 VWA5B2 VWF XIRP2 YIPF7 YKT6 ZBTB10 ZC3H3 ZDHHC12 ZDHHC15 ZFP92 ZNF467 ZNF492
